Organism: Mus musculus
Source: Enrichr library RNA-Seq Disease Gene and Drug Signatures from GEO
Set type: genes differentially expressed between conditions of a GEO RNA-seq study
Resource: http://www.ncbi.nlm.nih.gov/geo/

Up-regulated or higher (498):
Itm2c, GM10800, Jak1, Adcy7, Serpine2, Irf7, Fgl2, Cap1, Man2b1, Itm2b, Cd53, mt-Co2, Col12a1, Ms4a6d, Ass1, Txnip, Mmp2, Prdx5, Cst3, Col14a1, Cfp, P2rx4, Atp6v0c, Slc11a1, Lamb1,
Aplp2, Arpc5, Itgam, Mbnl1, Lasp1, Laptm4a, Sppl2a, Igtp, Syk, Lgals3bp, Naaa, Loxl3, Gm2a, Myof, Adam8, Niban2, Akr1a1, mt-Co3, Mafb, Aebp1, Mmp13, Sparc, Itgb5, Pnp, Rnf19b,
Slc7a2, Atp6v1b2, Akap13, Csf2rb2, H2-D1, Ccr2, Rnf213, Mertk, Tgtp1, Vim, Scd1, Ctsh, Rrbp1, Gbp7, Tnfaip2, mt-Co1, Trem2, C2, Serpinf1, Macf1, Lipa, Actb, Ubc, Ifitm3, S100a11,
C3, Gm29216, H2-Aa, Clec12a, Selenop, mt-Nd1, Itpripl2, Tnc, Rab8b, Rsrp1, Slc29a3, Cpxm1, Flna, Bst2, Cotl1, Fth1, Atp2a1, Fabp5, Chmp4b, Srgn, Col1a2, Fcer1g, Spp1, Itgax, Snx5,
Srsf5, Ctsl, Csf1, Lpl, Fyb1, C4b, Pltp, Samhd1, Tmbim6, Ifi211, Lamp1, Calm1, Ly6c1, Cald1, Cyth4, Zeb2, Atp1a3, Gpx3, Tln1, Arhgap45, Serpina3g, Oas3, Hspg2, Col1a1, Ctsc,
Irgm2, B4galt1, Rhoa, Actr3, Ccl9, Adamts2, Gvin1, Trf, Fxyd5, Stat2, Gna13, Nckap1l, Apobec1, Cxcl12, Sp110, Scarb2, Irgm1, Zfp36l1, Pfn1, Wdr1, Tpp1, Ifi204, Oasl2, Itgal, Col6a3,
Myh4, Fcgr3, Gbp6, Lsp1, Mndal, Cd47, Myh9, Anxa2, Anxa5, Cndp2, Fstl1, Cxcl9, Ecm1, Ctsb, Ucp2, Mmp3, Arap1, Timp3, Actr2, Cd63, Slfn5, Rarres2, Abcc5, Tgfbi, Zyx,
B4galt5, Ccl5, Sirpa, Gbp10, Furin, Pla2g7, Znfx1, Laptm5, mt-Nd5, Gas6, Fbln2, Col6a2, Ms4a6b, Emp1, Plau, Csf2rb, Ehd4, Tpm3, Tapbp, Slc43a2, Col3a1, Cxcl16, Grina, Plek, Clu,
Antxr1, Loxl2, Tcirg1, Ctsd, Serinc3, Thbs2, Nos2, H2-T22, Ptprc, Picalm, mt-Cytb, Msr1, Myo10, Ccl6, mt-Nd6, Stab1, Il10ra, Litaf, Col5a2, H2-Q6, H2-T23, Bmp1, Mcl1, Lbh, Il2rg,
Ciita, C1qb, Cp, Ctsk, Cflar, Slc15a3, Fcgr4, H2-Q7, Tgm2, Dtx3l, Lgmn, Abr, Npc2, Prdx1, Clic4, Hexa, Axl, Sh3glb1, Plin2, Selplg, Tyrobp, Wnk1, Marcks, Cxcl10, Pld3,
Rhob, Nrp2, Gns, Parp9, Cd52, Pam, Tgtp2, Ctsz, Ly6c2, Dcn, Mrc1, Nid1, Ctss, Asah1, Xdh, Arhgap30, B2m, Atp6v0d2, Cd274, Sema4d, Nlrc5, H2-K1, Tm4sf1, Gvin4, Lox,
Col6a5, Zfp36l2, Hk3, Coxfa4l3, Arl6ip1, Apol6, Tgfbr2, Notch2, Sdc3, Fbn1, Samd9l, Plbd1, Grn, C1qc, Coro1a, Inpp5d, Rtn4, Plxnd1, Ptp4a2, Bgn, Cyba, Hcls1, Gbp4, Cdc42, Ptprj,
Irf8, Ifit3, Myo1f, Btg1, Cd36, Ms4a6c, Soat1, Cd68, Ccnd2, Glul, Thy1, Pirb, Gda, Cd84, Lyn, Serping1, Diaph1, Gnai2, Klf6, Anpep, Fcgr1, Lamp2, Trim30d, Gbp5, Sp140,
Apoe, Gm42927, Sh3bgrl3, Parp14, BC005537, Adgre1, Rbms1, Mpeg1, C3ar1, Arhgdib, 9930111J21Rik2, Spon1, Creg1, Slfn2, Sp100, Fndc1, Sdcbp, Gvin2, Fndc3a, Lrp1, Man2a1, Hmox1, Rock2, Fcgr2b, Capg,
Mfge8, Lyz2, Ahnak, Unc93b1, Gbp3, Prkcd, Igfbp7, Psmb8, Sh3bgrl, Col6a1, Lgals3, Herc6, Igf1, Cd44, Rsad2, Ifi209, Postn, Abcg1, Gbp8, Trafd1, Vsir, Atp13a2, Tnfrsf1b, S100a6, Clcn7,
Ccng1, Arl4c, Plekho2, Pld4, Arpc2, Tap2, Rap1b, Ftl1, Capza2, Ifi47, Ifi30, Ly86, Sat1, Il4ra, Actg1, Ear2, Ptms, Gbp9, Iigp1, App, Tgoln1, Slfn4, Ly6a, Fn1, Col5a1,
Mbnl2, Capzb, C1qa, mt-Atp6, Shisa5, Ccr5, Zbp1, Tap1, Acp5, Rab7, Gbp2, Gm43302, Gpx1, Il18bp, Cfb, Fnbp1, mt-Nd4, Iqgap1, Lair1, Abca1, H2-Ab1, Vcam1, Ccl11, Timp2, Il6st,
H2-DMb1, Cdkn1a, Slc6a6, Msn, Tmsb4x, Lilrb4b, Nrp1, Sh3pxd2b, Cd74, Cfl1, Efhd2, Lilrb4a, Ly6e, H2-Q4, Csf2ra, Irf1, Ms4a7, Clec7a, Entpd1, Lcp1, Mmp14, Trim30a, Atp1b3, Scpep1, Pdia3,
Themis2, Sdc4, H2-Eb1, Csrp1, Anxa1, Plac8, Gpm6b, Gabarap, Arrb2, Ncf2, Thbs1, Ccl8, Cep85, Hexb, Chil3, Cybb, Mmp12, H2-DMa, Vat1, C1s1, Sgpl1, Acp2, Itgb2, Itgb1, Csf1r,
Kctd12, M6pr, Anxa4, C1ra, Ace, Ifi203, Tmem106a, Coro1b, Plxna1, Rassf4, AI607873, Gsn, Grb2, Arg1, Esyt1, Susd6, Stat1, mt-Nd2, Ptpn6, Ctsa, Slamf7, Ifit2, Pik3cd

Down-regulated or lower (495):
Pclaf, Abce1, Acly, Aco2, Acsl3, Akap12, Aldh1l2, Alyref, Ammecr1, Anapc1, Ankrd28, Anp32b, Anp32e, Apobec3, Arf1, Arhgap35, Arhgdia, Arl2bp, Armcx2, Armcx4, Arpc1a, Arpc1b, Asns, Asrgl1, Atad2,
Atcay, Atf4, Atp5f1a, Atp5f1b, Atrx, Azin1, Bahcc1, Bcan, Bcas1, Bclaf1, Bpgm, Bzw1, Cad, Camsap2, Canx, Caprin1, Cav2, Cbx3, Cbx5, Ccna2, Ccnd1, Ccnd3, Cct2, Cct3, Cct4,
Cct5, Cct7, Cct8, Cd209c, Cdk16, Cdk2ap1, Cdk4, Chd7, Chd9, Clcn3, Clstn1, Cnot1, Cnot6, Cnp, Cntn1, Col11a1, Col11a2, Col16a1, Col18a1, Col2a1, Col9a1, Col9a2, Col9a3, Cpsf6, Cs,
Cspg4, Cyfip2, Cyp51, Nopchap1, Ddb1, Ddit4, Ddr1, Ddx17, Ddx21, Ddx3x, Dek, Dgkq, Dhcr24, Dhx15, Dhx9, Dnmt1, Drosha, Dst, Dynll1, Eef1a1, Eef1b2, Eef1d, Eef1g, Eef2, Eif1,
Eif1ax, Eif2s3x, Eif3a, Eif3b, Eif3d, Eif3e, Eif3h, Eif3i, Eif3l, Eif4a-ps4, Eif4a1, Eif4b, Eif4g2, Eif4h, Eif5a, Elovl6, Eno1, Epn2, Eprs1, Eps8, Erbb3, Erdr1x, Ero1a, Ewsr1, Fads1,
Fasn, Fat1, Fbl, Fbn2, Fdps, Fgfrl1, Fkbp1a, Fkbp4, Fscn1, Fubp1, G3bp1, Gapdh, Gars1, Gatm, Gjc3, Gm10052, Gm10182, Gm10275, Gm13237, Gm15280, Gm15427, Gm15459, Gm15500, Rpl35rt, Gm28661,
Rps7-ps3, GM9864, Gpnmb, Gpr17, Grik3, Gtf2i, H1f0, H2az1, H3f3b, Hcfc1, Hdac2, Hint1, Hjurp, Hmga1, Hmgb1, Hmgb2, Hmgb3, Hmgcr, Hmgcs1, Hmgn2, Hnrnpa1, Hnrnpa2b1, Hnrnpa3, Hnrnpab, Hnrnpd,
Hnrnpdl, Hnrnph1, Hnrnpk, Hnrnpl, Hnrnpu, Hsp90aa1, Hsp90ab1, Hsp90b1, Hspa5, Hspa9, Hspd1, Hsph1, Huwe1, Hyou1, Iars1, Idi1, Impdh2, Insig1, Ipo5, Ipo7, Itpr2, Jmjd1c, Kdm5c, Kif24, Kmt2d,
Kpna2, Kpnb1, Krt8, Ky, Larp1, Larp4, Lars1, Ldha, Ldlr, Lgals1, Lima1, Lmnb1, Lrp6, Lrrc59, Maged1, Map2, Map4k4, Mat2a, Matr3, Mcm5, Mcm6, Mcm7, Mdh2, Mdn1, Metap2,
Mid1, Midn, Mif, Miga1, Mki67, Mmp15, Morc4, Morf4l2, Moxd1, Mrfap1, Msmo1, Mt2, Mthfd1l, Mtss2, Mybbp1a, Myc, Myef2, Myo5b, Myrf, Naca, Nadk2, Nap1l1, Nav3, Ncald, Ncapd2,
Ncaph2, Ncor1, Neb, Nedd4, Nhsl1, Nipbl, Nme2, Nolc1, Nono, Nop56, Nop58, Nphs1, Npm1, Nsd2, Nucks1, Nucleolin, Nup155, Oaz1, Odc1, Ogt, Olig1, Olig2, P4hb, Pa2g4, Pabpc1,
Pabpc4, Paics, Pank3, Parp1, Pcbp2, Pcbp4, Pcdh15, Pcdhgc3, Pcyt2, Pdap1, Pdha1, Dcaf8l, Pfkl, Pgk1, Phactr4, Phip, Phlda1, Phldb1, Piezo2, Gpi1, Pim3, Pkm, Plekhb1, Plp1, Plxnb3,
Pola1, Ppfibp1, Ppia, Ppp1cb, Ppp1r14b, Ppp1r16b, Ppp2r1a, Prmt1, Prpf8, Prph, Prrc2a, Prrc2c, Psat1, Psip1, Ptbp1, Ptges3, Ptma, Ptpn14, Ptprz1, Qki, Rab3gap1, Racgap1, Rack1, Rad21, Rad23b,
Ran, Rap1gap, Rars1, Rbbp4, Rbbp7, Rbm3, Rbm39, Rcc2, Rcor2, Reln, Reps2, Rev3l, Rictor, Rif1, Rlim, Rnf144a, Rpl10, Rpl10a, Rpl12, Rpl13, Rpl13a, Rpl15, Rpl17, Rpl18, Rpl18a,
Rpl19, Rpl21, Rpl22, Rpl23, Rpl23a-ps3, Rpl23a, Rpl29, Rpl3, Rpl30, Rpl31, Rpl32, Rpl37, Rpl37rt, Rpl38, Rpl4, Rpl41, Rpl6, Rpl7, Rpl7a, Rpl8, Rpl9, Rplp0, Rplp2, Rps10, Rps12, Rps12-ps3,
Rps13, Rps14, Rps15, Rps15a, Rps16, Rps17, Rps18, Rps19, Rps2, Rps20, Rps24, Rps25, Rps26, Rps27a, Rps3, Rps3a1, Rps4x, Rps5, Rps6, Rps6-ps4, Rps8, Rps9, Rpsa-ps10, Rtcb, Scd2,
Scrib, Sec61a1, Sema3d, Serbp1, Serinc5, Set, Sfpq, Sgip1, Shmt2, Slc25a3, Slc26a2, Slc2a1, Slc30a4, Slc38a1, Slc38a2, Slc38a6, Slc47a1, Slc7a1, Slc7a5, Smarca5, Smc4, Smoc1, Snd1, Sox10, Sox2,
Sox6, Sqle, Srebf2, Srrm2, Srsf1, Srsf2, Srsf3, Ssrp1, Stip1, Strap, Stt3a, Sumo2, Supt16, Suz12, Sympk, Syncrip, Syt4, Sytl2, Taf1, Tardbp, Tars1, Tcf12, Tcp1, Tfrc, Tmem245,
Tmem278, Tmem63b, Tmpo, Tnik, Top2a, Top2b, Tpi1, Tpt1, Tra2a, Traf4, Trim28, Trio, Tspan4, Tuba1a, Tuba1b, Tubb5, Tubb2b, Tubb4a, Tulp4, Uba52, Ube2s, Ubr5, Uchl1, Ugdh, Uhrf1,
Usp1, Usp22, Usp24, Usp34, Usp50, Vars1, Vcp, Vdac1, Vegfa, Wasf1, Wdr31, Xpo1, Xpot, Ybx1, Ybx3, Ywhae, Ywhaq, Ywhaz, Zfp706

Set: Cyclophosphamide GL261 tumors in C57BL-6 mice GSE71491
Study: GSE71491
